Organism: Homo sapiens
Source: Enrichr library RNAseq Automatic GEO Signatures Human
Set type: genes differentially expressed between conditions of a GEO RNA-seq study

Up-regulated or higher (250):
ABCA11P, AC002429.5, AC006014.8, AC009487.6, AC090498.1, AC092881.1, AC136612.1, ADAM21, ADAMTS20, ADAP2, ADORA2A, AIM2, AL022067.1, AL356053.1, ALDH3B1, ANKHD1-EIF4EBP3, ANKRD37, AP003419.11, AP4S1, ASB16, ATAD3B, BCRP2, BIVM-ERCC5, BNIP3, BP-21201H5.1,
C10orf53, C11orf42, C6orf118, CA8, CADPS2, CASP2, CATSPERH, CCDC146, CCL22, CCT6A2P, CD163L1, CD34, CEMP1, CENPS-CORT, CFAP97D1, CH17-264B6.3, CH17-64J14.4, CHIT1, CLK1, CNTD1, COL6A6, COX4I1P2, CPED1, CPT1B, CR2,
CRH, CTA-246H3.11, CTD-2124B8.2, CTD-2192J16.22, CTD-2207O23.12, CTD-3074O7.11, CUBN, CYP26A1, CYP4F35P, DCHS2, DGKG, DIPK2B, DNAJB7, DUX4L37, ELF3, ENO1P4, ENPP2, EPHA6, EYS, FABP4, FAM162A, FAM241A, FAM9C, FAR2P1, FBXW10,
FERRY3, FGF22, FLCN, FRG1DP, FSIP1, FZD5, FZD6, GAPDHP21, GGN, GHR, GLYATL1, GPM6B, GPNMB, GPR85, GPX8, GRIP1, GUSBP3, HAAO, HMGN2P15, HOXA1, HOXA13, HOXB13, HSPE1-MOB4, HTN3, HTR7P1,
IFT88, IGLVI-56, IL1RAP, IMPA2, INO80B, INTS6L, IYD, IZUMO4, JSRP1, KAT2B, KCNJ6, KCNMB1, KDM3A, KNDC1, KRABD2, KRT18P34, KY, LACC1, LAT2, LAX1, LIN7B, LINC00680, LINC03124, LRMDA, LRP2BP,
LTBP1, MAGEA12, MAGIX, MATN1, MCOLN2, MEF2B, MEI1, MLPH, MNX1, MOXD1, MST1P2, MT1X, MTCO2P16, NBEAP3, NDUFAF7, NEDD9, NIBAN3, NIP7, NKAPD1, NMB, NMRAL1, NOSTRIN, NPIPB3, NSFP1, NUPR2,
NXPH2, OAS1, OCLN, PARP3, PCDHGA11, PCDHGC4, PELI3, PFDN5, PLIN5, PSCA, PSMC6, PTPN7, PZP2P, RARRES2, RASGEF1B, RCN3, RGPD6, RHOH, RIBC1, RIGI, ROCK1P1, RP11-1035H13.3, RP11-1319K7.1, RP11-141C7.2, RP11-167P23.4,
RP11-195E2.2, RP11-196G11.1, RP11-293I14.2, RP11-294C11.11, RP11-298I3.5, RP11-426L16.10, RP11-468E2.2, RP11-474G23.1, RP11-542C16.2, RP11-578O24.2, RP11-603B24.2, RP11-611O2.3, RP11-618P17.4, RP11-756P10.3, RP11-767N6.2, RP3-382I10.7, RP4-614C10.1, RP4-669P10.19, RP5-1021I20.4, RP5-994D16.12, RPAP2, RPSAP14, RSPO1, SAMD5, SAMSN1,
SCN11A, SEMA3D, SEPTIN12, SERF1B, SERTAD4BP, SETD9, SGK3, SHANK3, SLC14A2, SLC28A2, SLC30A10, SLC37A2, SLC48A1, SMG1P5, SPA17, SPDYE6, SPP2, STAT6, SULT1A3, TAP2, TAS2R20, TBC1D3L, TGM1, TLCD4-RWDD3, TMEM191C,
TMEM74, TNFRSF6B, TOP3BP1, TPI1P2, TRIM71, TSEN2, TSLIG1, TTC34, UBE2Q2P1, UPK3B, USP51, UTP14A, VIP, VN1R83P, VPS50, WHAMMP2, XRCC4, YAP1, ZGLP1, ZNF214, ZNF345, ZNF440, ZNF491, ZNF625-ZNF20, ZNF879

Down-regulated or lower (250):
FOXA3 SLC30A2 AC009336.19 CRPPA MMP14 ACD CIB4 NMUR1 RTN4RL1 GSN IQCH FAM149A CTD-2649C14.1 CTD-2192J16.17 POF1B SORCS3 SLC2A5 FUT4 MR1 KBTBD11-OT1 TMEM139 AKR1C2 RP11-446E24.4 RGPD5 RPL4P4
TRPM5 INO80B-WBP1 LTK FBXO16 SORD2P DCPS ALOX12 HEMK2 AC026348.1 PDZRN3 CDH8 DUX4L9 ART5 SEMA6B CTC-360J11.4 RP11-307A17.2 FOXL2NB TP73 HAVCR1 AC024592.12 RP11-848G14.2 CA6 AC004076.7 SPDYE10 SENP3-EIF4A1
RP11-697E2.7 SNCAIP CECR2 TMED6 DOCK5 TSPAN33 SMG1P4 PRDM7 RP4-734P14.4 RP5-850E9.3 TANGO6 POLRMTP1 AMMECR1 HNRNPA1L3 TM6SF1 KCNRG ADAMTS16 CMTM8 ELF4 TBC1D3I WFIKKN2 POMGNT2 TMEM187 VAMP1 PMF1-BGLAP
GTF2IP13 ACSBG1 BP-2171C21.6 RPS20P22 HNRNPCP1 SCAND1 ANKRD6 RP11-763B22.3 STX4 RHBDL2 KAT6B RP11-438J1.1 ADAMTS5 RPL14P1 HOXD10 NBEAP1 IRF1 SPDYE2B HPCA CTD-2545G14.7 LYL1 SUSD5 CCDC200 C1orf56 CD44
CORO2B RP11-294C11.3 RP11-503N18.5 ELF1 FHIP1A FGF17 WFIKKN1 RP5-1028K7.3 CTD-2132N18.3 TRIM22 DHCR7 ADGRE5 RP11-134F2.8 KLHL25 DBNDD2 SLC35E2A HAMP SLC18B1 POU6F2 GDNF RP11-497H16.5 MICB CORO7-PAM16 AC083899.3 VAMP5
LDLRAP1 ASPDH PPARGC1A NUTM2F DCST2 AC127070.1 AC010970.2 HAUS4 TCP10L RP11-79D8.2 LILRA6 FBLN7 SACK1E NUDT11 ANKRD30BP3 SLC2A3 USF3 AP002962.1 DTX2 AC009133.22 HSD17B13 RAB43 NRXN3 AC110615.1 IGSF5
GRM6 BCRP3 RAB41 RP11-1280N14.3 IFFO2 AC005943.2 GNA14 SERF1A RP11-162P23.2 GOT1 NRIP3 CCDC169-SOHLH2 RP11-566K11.2 AL513412.1 SULT1A4 RP11-568K15.1 CASP6 RP11-872D17.8 RP11-38C17.1 RP11-152F13.13 CLEC7A ROM1 C15orf61 SMIM3 RAB40A
ZNF805 AC006116.27 SPECC1L-ADORA2A RP11-113I24.1 COMMD3-BMI1 CFHR3 NRXN1 PWP2 RPL36A-HNRNPH2 RP11-124L9.1 CTD-3105H18.18 RP11-603J24.9 PCDHGA9 ANO4 C17orf100 ERG28 GRIN2D GALNT15 RP11-62J1.3 HEXIM2 ARHGAP15 CFAP157 CTD-2550O8.5 ARMCX7P HFE
ZCWPW1 RP5-1022E24.6 ZNF114 NFIA AQP3 CA4 TMEM265 AC068533.7 IGFL4 RP11-241F15.10 UBE2FP3 CENPBD1P ANKRD30BL SYNPR TNNI3 BMS1P7 RAB9B TCFL5 MEP1B RP11-810K23.7 XRRA1 VPS37C PLCH2 RTN4RL2 SRGAP2
GYPC GCNT3 EGFL7 SH3GL3 NPIPA8 FXYD2 MICOS10-NBL1 EVA1C TTLL11 NCKAP5 PLLP RTBDN RP11-305M3.2 RP11-619A10.1 ADPRH RAMACL CITED1 SNURF RP11-302B13.5 TECRP1 RGS22 CCDC148 CTD-2545M3.6 FOSB KLB

Gene list: Lincrnas Downstream Driver Phox2B GSE124451 1
Study: GSE124451
